Set: Adenosine_NCI-H596
Species: Homo sapiens
Database: Harmonizome dataset Tahoe Therapeutics Tahoe 100M Perturbation Atlas
Description: Adenosine perturbation in NCI-H596 cell line (Tahoe Therapeutics)
Set type: drug perturbation
Association: gene-drug perturbation associations by differential expression of gene following drug perturbation
Measurement: gene expression by RNA-seq

Increased expression (70):
PDE4D EEF2 ACTG1 NDRG1 AGAP1 FAT1 PGK1 IMMP2L GRB10 JMJD1C PMEPA1 RPS3 CCNY LPP SMURF1 FLNB PRKN PRELID2 AKAP12 RPL37 TBL1XR1 BDP1 SMAD3 SPTBN1 ARIH1
PRRC2C RBM39 ASPH CD44 SETD5 MAP1B SIK3 LDHA PTK2 GMDS GOLGA4 CSDE1 DTNA HSP90AB1 SRPK2 PEAK1 CDH13 MYO1E DSCAM EGFR SBF2 NCOA3 RPS23 PTMA NSD3
DPP10 TCF12 ROBO2 POTEF PTPRJ SRRM2 EIF3A ITGA2 OGA FLNA YWHAE AK1 ESYT2 CCDC91 P4HB PABPC1 RBPJ RPL7 RPL11 PPP6R3

Decreased expression (75):
GAPDH ERO1A EXT1 TMSB10 PSD3 HMGA2 PDE3A WSB1 FNDC3B TRIO SERPINE1 DST LIMS1 NALF1 MYOF TPT1 PUM2 MAML3 INHBA RAP1B RORA MMAB VIM KCNQ5 EFNA5
SAMD4A COL6A1 ANKRD12 PKM RABGEF1 NAP1L1 COL6A3 IGFBP3 RPS8 RPS12 GBE1 RPL23 THSD4 PLOD2 PDE10A KDM3A STC1 RPL5 MED13L RAB7A SCAF11 KANSL1 FN1 CD55 PCCA
HNRNPA2B1 HNRNPC KMT2E HSP90B1 ZCCHC7 ANKRD11 MBNL1 HSP90AA1 NFAT5 KMT2C NAMPT RB1CC1 PRKG1 CTNNA1 RPS6 ENO1 MT2A ZBTB20 PITPNC1 LUC7L3 ELL2 VMP1 FNIP1 DCBLD2 TXNRD1
